Organism: Homo sapiens
Source: Enrichr library HDSigDB Human 2021
Set type: gene signatures collected for Huntington's disease research
Resource: https://www.hdinhd.org/

Genes (205):
RNASEL LCT NINL DTX4 DENND3 TSHZ3 NRXN1 SPRN NCALD COL23A1 LTK TRAFD1 ADCY8 FAAH HDAC9 COL26A1 PLEKHA7 IGFBP5 GNG2 BHLHE22 BOC ABCA8 MAP3K9 KIT AP1M2
GPD1L WNT9A ZNF367 PLA2G4E PFKFB4 TMEM254 ZNF780A NELL2 TSHZ2 GLS GALNT17 VIP GRP COL5A1 ARFGAP1 TENM2 NT5DC3 ITGA4 CCDC136 WRN PDZRN3 SHISA5 PTPRK PRDM8 RXFP1
ENDOU NUDT14 BGLAP GALNT11 HJURP DRC1 CNIH3 CYP4X1 SESTD1 COQ10A FYB2 PRR13 ZNF780B SLC26A8 TGM3 EFR3A TRIM3 ZRANB3 SLC35F5 SLC7A8 PAM SATB1 CASP1 PRPH PTGER3
ESPN RNF144B SEMA4F AP3B2 NTNG1 ZNF697 SLC30A3 EYA1 CDH20 ILDR2 TMEM145 RAP1GAP2 SLIT1 DTL YPEL1 CORO1A SHC2 P2RX4 CLSTN2 YIPF2 TBATA NUDT4 RSKR SYT7 MPDZ
PRR36 LSS POFUT1 TOX CRHBP TCF24 PKD1L3 RSAD1 HDAC10 PLCH1 MLIP TUBGCP2 VILL USP43 FBXO34 DRP2 RHEBL1 MEF2C FAH FAT4 ADCY6 SERTM1 PIAS3 PAMR1 ACSL5
ADAM11 MARCHF1 NTSR1 APBA1 ZMAT4 SEPTIN9 ANAPC5 VPS8 ALOXE3 ATP8B2 ARNT2 TMEM44 KCNT2 SCNN1A TRHDE HTR5A FERMT1 KCNC4 NRBP2 LAMA4 TAFA1 ADAMTS20 NR2F1 MPPED1 NWD2
FUT2 NPY1R STMN4 CTPS2 TAFA2 SLC6A7 ERO1B SCAMP5 MIAT ARMC2 GRM2 PAK5 TCF4 TRPM4 HUNK KNDC1 FUT2BP FADS3 TFR2 MARS1 JAKMIP3 ADCY1 KRT12 NPTXR GPC4
DOCK9 GRK3 STX1A GNS CHRD CA10 GPD2 PRKCG ATP8B1 CDC25B BRD9 MET SYT16 LAMC2 CCN3 TTC13 CD34 TBC1D25 BEAN1 ARHGAP26 TRPV2 SLC60A1 KCNC2 CAV2 UNC13B
PDK1 ANTXR2 IGFN1 MTURN PRCP

Gene list: Up-regulated Genes In Cortex Of 6 Mon HD Q140 Mice Vs Q20 GSE78272
Study: GSE78272
